Cell-essential genes in SNB-75
Homo sapiens, BioGRID ORCS

Genes with a Scaled Bayesian Factor (BF) greater than 0 were identified as fitness genes (hits) for this cell line in this CRISPR screen. The modified BAGEL analysis computed gene-level BFs by the sgRNAs by averaging them instead of summing them. A 5% FDR threshold was used.

Cells: SNB-75 (Glioblastoma Cell Line)
Setup: Timecourse, 14 Days
Phenotype: cell proliferation
Library: Human CRISPR Library v.1.1 (CRISPRn, knockout, Cas9)
Format: Pool, negative selection
Genes scored: 17995
Analysis: BAGEL
Hit criterion: Score.1 (Bayes Factor) > 0.0
Study: Behan FM (2019), PMID 30971826

Hits (1065):
RPS28, H2BC15, RTF2, SNRPB2, RPS19, CPSF3, RPA3, PSMA7, GINS1, YJU2, PHF5A, ERH, SRP19, PLK1, RPL15, GTF2B, CPSF2, UBE2N, CDC7, PSMD6, SARS1, XAB2, WDR33, USP39, UBL5,
THOC2, SRSF3, SRSF2, SRP54, SNRPG, SNRPF, SNRPE, SNRPD3, SNRPD1, SNRPA1, SMU1, SF3B5, SF3B3, SF3B6, SF3A3, SF1, RSL24D1, RRM1, RPL5, RPL34, RGPD6, RAN, PUF60, PSMD11, PSMB3,
PSMA6, PSMA3, PSMA2, PRPF38A, POLR3B, POLR2F, POLR2C, POLR2B, POLR2A, SNU13, NEDD8, NEDD1, CIAO3, MED6, ISCU, HSPA9, H2BC7, FAM86B1, EIF4A3, CDC27, CCNK, CCNA2, BCL2L2-PABPN1, ANAPC1, AARS1,
PPIL2, RPA1, SRSF1, CDT1, POLR2K, NPIPA5, CRNKL1, DHDDS, CHEK1, RPS11, SUPT6H, RPS21, TICRR, LSM5, RPS12, KIN, SF3B4, MFAP1, GOSR2, SART3, RBM17, RPL37A, SPC25, CKAP5, RBBP6,
COPZ1, PRPF31, WDR43, RPS4X, MED11, PAFAH1B1, PKMYT1, NSL1, POLD1, NUP93, RPS15, LTO1, RPS23, PCNA, GTF2E2, NUTF2, PRELID3B, ERCC3, CTCF, PSMC4, PSMA1, CTDP1, ANAPC4, NUF2, ALYREF,
CDC16, SPDL1, VCP, PSMB2, PSMD3, HAUS4, SEC61A1, POLR3A, RANGAP1, EIF3B, COPB2, CDC45, SNW1, RPS7, CNOT3, NCBP2, RPL23, NPLOC4, DHX9, ATP6V0C, RUVBL2, MCM7, HAUS1, GINS2, POLA2,
PSMC3, MED4, INTS9, RPS18, SCFD1, UBE2I, PSMD2, PSMD12, CCT3, PREB, RPL13, ALG1, PRKRA, PPP1R12A, CDC23, TCP1, CPSF6, CSE1L, SPC24, RPL8, LUC7L3, TANGO6, RPL3, NRDE2, UFD1,
GPN2, RPL18A, IGBP1, COPB1, ABCE1, SF3B2, GTF2A2, SUPT5H, NSF, RPL32, H2BC3, POLR1F, GPN1, LCE1E, CHMP4B, TRAPPC3, SPCS3, GTF2E1, USP5, RBM14, ACTR10, SS18L2, RBMX, DDX18, ECD,
CDK2, POLE, PSMB7, SBDS, PSMA5, SLC39A7, GINS4, RPS8, CWC22, SKP1, EIF3A, CDC5L, NOP58, RRN3, VPS28, POLR2H, NAPA, ADAR, ORC6, EFTUD2, LSM2, RPSA, MCM2, RPL7, SLC7A6OS,
KDM2A, CLP1, KIF18A, RPL7A, SFPQ, MED31, U2AF1, MAK16, DDX47, ARL2, NUP133, BRF2, FBXO5, NARS1, LSM4, MED30, SNUPN, ANAPC10, SKP2, ALDOA, LSM7, DCTN6, DYNC1I2, WDHD1, DDX56,
EXOSC6, UBA52, KPNB1, CHMP2A, RPS5, POLR2G, HEATR1, KAT8, THOC5, DHX37, RNGTT, TUBGCP4, HMGCS1, H2BC9, HAUS7, INTS11, MDN1, TFIP11, RPA2, ETF1, GTPBP4, PSMB5, MTREX, NDC80, COPG1,
PRPF19, PSMC6, SACM1L, RPAP1, COPA, TRAPPC8, POLR3E, SEC61G, HNRNPK, MARCHF5, RPS3, SNAPC3, CCT6A, SYF2, ATP6V0D1, DHX36, CCT8, RPLP1, GPX4, CIAPIN1, RPL30, ATP2A2, DUT, WEE1, FERMT2,
POLR1B, NUP155, RPS20, POLR2D, GTF3C1, EIF2B4, DHX16, PPP1R10, HINFP, SLU7, HAUS5, CENPM, POLR2E, PHAX, LCE1A, SNRNP200, RPL27A, RCC1, TUT1, UBTF, TOP1, DTL, RPS16, NUBP1, PSMB4,
LARS1, RBM25, VMP1, GTF2A1, ABCB7, PABPN1, COPS5, NUDT21, UBE2M, SNRPD2, ATP6V1A, CHMP6, RPL21, ELOC, UBC, VIRMA, POLD2, EIF2B2, NOP56, MCM6, CENPW, ALG1L1P, INTS4, RPS14, CDC6,
MTBP, RPL38, WDR25, SSU72, UTP4, BUD31, NUP160, RPL13A, PHB2, WDR70, EIF3D, PSMC1, CSTF3, USPL1, RPL11, NAT10, POLD3, ZNF207, RABGGTA, CDC73, DSN1, MED20, RAC1, KIF11, ATP6V1B2,
SNRPB, RNF113A, PRELID1, TXNL4A, POLR2I, DDX54, SON, RRM2, RUVBL1, RNMT, SF3A1, PSMD14, GTF2H1, SYS1, CDC42, VRK1, RPL36, FDX2, RPL22, RPL10A, RPS27A, U2AF2, SF3A2, XRCC5, TMED10,
HNRNPL, SMG6, INTS5, CDK11A, PPP1CB, PLRG1, TNPO3, PDCD7, CCT7, RPS13, WARS1, DYNC1H1, NBAS, MCM5, SRSF7, DHX15, SRP68, EEF2, POLR2L, SNRNP27, TIMELESS, BRIX1, H3C13, EIF2B5, KCMF1,
RPL19, PPIL4, MED21, TARS1, YKT6, CDK9, MCM3AP, PSMD1, GBF1, ZC3H13, BUD23, RPS9, DYNLRB1, SUPT16H, GPKOW, BRF1, ZBTB35, DARS1, INTS2, YARS1, SNAPC1, MED22, SKA1, SENP6, RAE1,
STX18, SEC13, NUS1, EIF2B3, AQR, MED28, HTATSF1, LYRM4, POLE2, BET1, ANAPC2, URI1, ARCN1, MCL1, TUBA1B, ACTR1A, FCF1, SYMPK, CDC20, PSMA4, SMNDC1, ELOB, ACTL6A, KARS1, PCF11,
RPL31, EIF2S2, ANKLE2, SPOUT1, RPLP0, DCTN2, TUBGCP3, PSMC2, RPS15A, RHOQ, ESS2, QARS1, DONSON, GTF2F2, SGO1, SPCS2, ATR, TRAPPC11, RPL14, HAUS3, SRCAP, RPL17, AURKA, TUBGCP2, TRAPPC1,
NKAP, XRCC6, RABGGTB, EXOSC9, HNRNPU, RPL27, MCM4, KNL1, CENPE, DDX20, PFDN2, IMP3, DDOST, DEFB4A, NAA50, DMAP1, THOC1, ATP6V1E1, TTC27, EXOSC3, TUBA1C, HAUS6, GINS3, NUP85, RBX1,
NAA25, POLR3F, UXT, EIF6, EIF4G2, ANAPC5, INTS7, BNIP1, CTR9, TUBB, EIF3I, TUBGCP6, XRN1, UPF1, RPL36A, YAE1, MZT1, EIF3F, ATP6V1C1, WDR3, SRRT, POLR1C, RPL18, SF3B1, SNAPC2,
RINT1, WDR75, WDR82, TUBG1, CCNYL1, SNAPC4, STRAP, ZNG1C, LSM6, LSM3, SDE2, SIN3A, RPAP2, UTP15, PES1, U2SURP, FARSA, SFSWAP, VPS25, PNO1, ALG2, INTS8, MPHOSPH10, MED26, RRS1,
BCL2L1, FARSB, SMC1A, RNPS1, NVL, INCENP, NMD3, TOPBP1, CCT2, CACTIN, HAUS2, DDX21, SNRNP25, BUD13, RGPD2, MEPCE, SAP30BP, RPL23A, PSMD13, H2BC4, PMF1-BGLAP, MED18, COPE, HMGCR, EIF5B,
SSRP1, LIMS4, PSMG4, RPS6, CCT5, NCBP1, ACTR3, NIFK, SRSF10, DHX8, TSR2, AURKB, POP1, GEMIN5, EFL1, YPEL5, UBA6, CFAP298, CCDC174, GTF3C2, DDX46, ACTR2, FCGR1BP, XRN2, DNAJC17,
KIF4A, COX20, MED17, HCFC1, RRP7A, ZNF830, PLGLB2, H2AC14, ITGB5, BCAS2, POMP, EPRS1, PGAM4, MED27, LONP1, TBCD, ATRIP, NUP54, DDX10, POP5, RPP38, NUP107, PDRG1, CLNS1A, CENPN,
DNMT1, SRPRA, H2BC8, SRP9, SLBP, CHAF1B, TSG101, PHB1, NPM1, GTF2F1, CARS1, TGS1, HNRNPH1, OSBP, KIFC1, EIF4E, COPS4, PRAMEF6, COPS8, RRP12, ARPC3, YY1, CENPC, UPF2, UBA1,
POTEM, MCM10, GPN3, NUDT4, ORC1, NAA38, NOP16, BCCIP, GPS1, RPS2, CPSF4, RPS24, ALG11, PMF1, RBM8A, EIF2S3, PRPF38B, MCRS1, SRP72, NUP214, RPL6, PTK2, ZRSR2, SMC3, KIF23,
MT1E, CDK7, CCNE1, RPN1, MED9, DDX11, FAM32A, SKA2, PISD, EXTL3, SAP18, UTP20, RSL1D1, NUP205, TONSL, CRKL, HAUS8, WDR12, RPL24, TIMM23, TBCB, EIF1AX, SBNO1, TAF10, KRTAP4-2,
EIF3C, RIOK2, USP37, BYSL, MARS1, KRTAP5-10, PPIA, NUMA1, RBBP8, GTF2H2, RPF2, INTS1, INO80B, LSM11, COPS2, TBC1D3F, PRPF8, USP36, PSMD8, ATXN10, NRF1, MED29, NOL6, CRCP, TAF6,
THOC3, ANAPC11, CIAO2B, TRMT112, MYH9, NUP98, RACK1, UBB, NSA2, EXOSC4, ATP6V0B, COX19, TRAPPC13, DCTN5, TRAPPC5, UBA2, RBM22, ISY1, NAA15, DDB1, RFC4, PPAN, UBE2S, CYFIP1, CDC123,
NELFA, XYLT2, TRIM37, SRF, PAN3, POLA1, NAA20, C12orf75, METTL14, ZNF335, PRPF18, BANF1, DDX24, EXOSC7, H2AC6, CIAO1, NKAPD1, UTP11, EIF5, ZNF143, POP7, NAPG, TUBGCP5, PPP2R1A, EIF3CL,
DDX41, ITGAV, SLC35B1, CNOT7, NUDC, NHLRC2, PMPCA, GOLT1B, ARPC4, MTOR, ENY2, H2BC13, NPAT, AATF, PRPF6, MCM3, CENPL, RRP36, NUCLEOLIN, FNTA, DUXA, EIF5A, UBE2D3, CPSF1, CETN3,
NOPCHAP1, NAA10, ZMAT2, LLPH, SKIC8, RPL12, RPAP3, NOL10, EGR2, WBP11, USP8, RFC2, GARS1, URB2, DNAJA3, CHERP, BIRC5, RARS1, THOC7, RPL37, NUP88, TTC1, HSPE1, PCID2, LUC7L2,
PTMA, PABPC1, PRPF4, GNL2, HSPA8, MASTL, H2BC6, CHAF1A, PSMB1, ABCF1, SUDS3, H2BC11, GRB2, CSDE1, CENPT, WTAP, DAD1, VCY, HNRNPA1L2, UGT1A7, COG6, NOM1, NGDN, NFYB, INTS3,
RPL35, PSMD7, TPR, SNRNP70, AHCTF1, KANSL2, AK6, ZNF404, RFT1, PPIL1, USP7, RAD21, ARMC7, UTP6, EXOC3, SETD1A, MAGEA2, CSNK2B, SMG1, PAF1, KRTAP9-4, DDX52, LCE2C, ZNG1A, RCL1,
SMC6, SDAD1, TSR1, CYP39A1, RPL26, TCERG1, COG1, TXN, PZP, UBR4, ISG20L2, RPL4, CDC40, IQCB1, NRBP1, ZCCHC9, UNC50, CCT4, PPIAL4G, COPS6, MAD2L2, SAE1, PLEKHF2, RMP24, FAM50A,
DTYMK, HSP90AA1, PWP1, GTF3C3, BOP1, YWHAE, CSN1S1, PWP2, RANBP1, BUB3, ELL, FOXK1, H3-4, NOL11, SRFBP1, PAM16, LIN52, UBE2L3, CKAP2, PNISR, DDX59, CD86, VNN2, LCE2D, PREPL,
PTPN23, KRTAP5-11, CAMLG, SSX4, RFC3, CENPI, ZNF705G, ANXA3, ACIN1, SMURF2, ARL1, EXOSC8, ARFRP1, WDR5, PGGT1B, LRRC37A3, RRP1, RBM39, AKIRIN2, GNL3L, KRR1, TARDBP, LCE3D, RPS10, ARID4B,
TAF1A, ANGPTL5, NOP9, BTF3, RFC5, RFPL4A, KANSL3, HMGB3, DIPK2A, EIF2S1, DDX27, BMS1, EXOSC2, ARPC2, UBE2H, KRT83, PCBP2, EEF2KMT, RAMAC, RCOR1, FBL, RTF1, HIGD1A, DHX38, MT2A,
H2AB1, GTF3C4, ZC3H18, CSPG4, GGNBP2, ABT1, RNF4, TEX10, POLR3K, GML, SCGB1D1, BANP, GTF3A, PLA2G10, EXOC5, KLRC2, CSTF1, KRTAP4-11, SLC9B1, FAR2, CCNB1IP1, GTF2H2C, PPP1R2, DCTN3, RPP25L,
NMS, OTOP1, RACGAP1, ZNF578, IK, ANKFY1, TRAPPC2, NHP2, POTEG, FAM133B, RNF168, POP4, H2AC4, RPL35A, AAMP, GPATCH1, TMEM183A, SOD1, HDAC3, PSMG3, LSG1, GEMIN7, RRP9, ACR, KRTAP21-1,
AKR1B15, ZNF236, TVP23C-CDRT4, OOSP2, TRIM49, ELAC2, NEK2, AUP1, SMARCE1, SUGT1, RBL1, ARIH1, ASIC1, PPIE, RNF31
